Screen: Cell-essential genes in Hs 578T
Species: Homo sapiens
Database: BioGRID ORCS
Description: Genes with a Scaled Bayesian Factor (BF) greater than 0 were identified as fitness genes (hits) for this cell line in this CRISPR screen. The modified BAGEL analysis computed gene-level BFs by the sgRNAs by averaging them instead of summing them. A 5% FDR threshold was used.
Cells: Hs 578T (Mammary Gland Tumor Cell Line)
Setup: Timecourse, 14 Days
Phenotype: cell proliferation
Library: Human CRISPR Library v.1.1 (CRISPRn, knockout, Cas9)
Format: Pool, negative selection
Genes scored: 17995
Analysis: BAGEL
Hit criterion: Score.1 (Bayes Factor) > 0.0
Study: Behan FM (2019), PMID 30971826

Hits (1130):
FAM86B1, PSMC3, RPS12, RPS14, RBM39, SARS1, RRM1, TUBA1B, ERH, POLR2G, RPL32, ANAPC10, CCT3, PSMD11, CCT6A, CIAO3, LSM2, RPS15, RPL19, RPL27A, RPS16, RPL8, RPS20, POLR3B, RTF2,
MFAP1, WEE1, VPS25, UBL5, THOC2, SRSF2, SRP54, SNRPG, SNRPF, SNRPE, SNRPD3, SNRPD1, SNRPA1, SMU1, SF3B6, RPS28, RPL5, RPL34, RPL31, RPL21, RPL18A, RPA1, RGPD6, RAN, PSMB4,
PSMA6, PSMA3, PRPF19, POLR3A, POLR2B, PHF5A, PHB2, PCNA, PAFAH1B1, ORC6, NSF, SNU13, KIF11, H2BC9, EIF4A3, DARS1, COPB2, CHMP4B, CDK1, CDC27, BCL2L2-PABPN1, BANF1, AURKB, SART3, NPIPA5,
PRPF38A, TUBB, RPL30, KIF18A, SF3B5, HNRNPH1, CKAP5, NEDD1, RPS19, HSPA9, RPL23, RPL15, RPS21, POLR2C, GSPT1, RPL36A, H2BC15, RAD51, ACVR2A, GAPDH, HINFP, EIF1AX, PLK1, ANAPC1, RPS8,
RBMX, PRPF31, XAB2, RPL37A, RPS4X, SF1, PUF60, RBX1, DYNC1I2, RPL13, SNRNP200, PMF1, CDC16, PSMD12, NUBP1, CCNK, SPC24, PPWD1, ABCE1, RPL3, ACTR10, ACTL6A, EFTUD2, RUVBL2, FAU,
CRNKL1, PPIL2, RPS7, COPB1, POLR3K, NEDD8, PHB1, RPA3, RPS23, SF3B3, LSM5, POLR2A, SF3A3, NUTF2, UBA52, LSM7, CHMP2A, H2BC7, GYPE, NSL1, POLR1F, EEF2, RPS24, MCM7, CDC7,
PSMA2, PPP4C, SPC25, SRSF3, SBDS, ARMC7, RPL11, PSMB6, PSMB5, ALDOA, SS18L2, TRAPPC3, MAD2L1, IARS1, LSM3, STX18, UBE2I, PSMB2, CCT8, CDC5L, NAA50, IGBP1, RPS3, VCP, TCP1,
CDK9, SF3B2, PSMD6, POLR2F, RPL17, RPL6, H2AC14, NAA38, CDC23, RPL23A, SPCS3, SEC61A1, PSMD3, SNW1, CSE1L, NARS1, PKMYT1, POLD1, HSPE1, BIRC5, NSA2, SCFD1, QARS1, TONSL, YBX1,
RPS27A, INTS6, XRCC6, LARS1, UBTF, CHEK1, ESPL1, PSMB1, DHDDS, PDPK1, RPLP1, RPL36, CPSF3, RPS18, RHEB, ALG1L1P, AARS1, RPAP1, DDX56, CDC45, SF3B4, PSMB3, CTDP1, POLR2K, RPS11,
DENR, RPS15A, POLR3H, SRP19, MIS12, RPL7, IMP3, MARS1, EIF3A, USP39, EIF3F, NUDT21, MED14, SPDL1, GTPBP4, DYNLRB1, CENATAC, CDT1, TNPO1, TSR2, TRMT112, NCAPD2, AQR, LSM4, KCMF1,
RRN3, TICRR, NCBP2, H2BC18, CCT4, BCL2L1, NCBP1, DHX15, H3C13, MED28, POLR2D, PTPN11, TBC1D3F, RAD1, PSMC4, H2BC3, SNRNP35, RPL10A, ZNHIT2, TSG101, ECD, SUPT5H, RPL12, PRPF8, EIF2B4,
ANAPC2, TUBGCP2, POLR2L, PSMD7, PRPF40A, NHLRC2, CPSF2, TIMM23, EPRS1, UGT1A8, IPO13, COPA, MCM2, RPL38, SNRNP25, NIP7, SUPT6H, RAD17, RSL1D1, ERCC3, MED6, VCY, NRDE2, COPS2, PRIM1,
INTS9, INTS11, CENPE, SRSF1, TUBGCP4, EIF2B3, PRPF4, WDHD1, TRAPPC8, PGAM4, NUF2, GPN1, TOP2A, CLP1, RBM25, RPL26, EIF3I, DHX9, RACK1, SMC4, TXNL4A, UBE2C, HAUS1, PMF1-BGLAP, NCAPG2,
GINS4, UTP15, LCE1E, ISCU, CENPM, EIF2S3, NUP93, PSMA7, COPS5, GINS1, MCM6, GPN2, EFL1, U2AF1, LYRM4, PPP1R12A, GPS1, EIF3B, RPL18, CDC42, RPL14, EIF3D, HNRNPK, AURKA, PSMA5,
PPIL4, UBR4, NCAPH2, POLA2, DDX11, RHOQ, VPS28, ARCN1, LTO1, SKIC8, PSMB7, SNUPN, RAD51C, BUD31, WDR33, RPL7L1, GINS2, PSMC6, TNP1, ARL2, SIN3A, CDC6, CCT2, CENPN, RBM22,
MTBP, TUBGCP3, EIF2B2, ABCB7, ZCCHC9, TNPO3, POLR2E, NIFK, GTF2B, ELOC, CDC123, POLR1C, PRELID3B, BORA, DHX8, SNRPD2, COX7B, TIMM9, TUBA1C, COPG1, UBE2S, BRF1, CTR9, NUP155, NAPA,
CDC73, UPF1, RPL7A, SLC9B1, PSMD4, ANAPC4, KPNB1, ATP6V1A, INCENP, EXOSC2, YARS1, PRAMEF6, RNF113A, MMS22L, EAPP, CCT7, EXOSC6, LAS1L, HAUS3, CENPK, SRSF10, RACGAP1, KRTAP5-10, GGPS1, EIF1,
DAD1, LUC7L3, KIN, MCM5, NCAPG, RPLP2, SNRPB, WDR43, CHAF1A, RPS9, CIAO1, U2AF2, ACTR1A, PMPCA, PPP1CB, CWC22, KAT8, POLR3E, SYS1, USPL1, WDR70, POLR3F, H2BC4, CDC26, MAK16,
SF3A2, RPS13, TOP3A, RPL22, KARS1, SMC1A, WDR12, SNAPC1, SKP1, ZNF207, PDCD7, SNAPC4, EIF4E, DDX47, LLPH, RPS5, CENPW, NAT10, PPP2R1A, WBP11, NUP133, HYPK, BRF2, PWP2, TOPBP1,
MED11, NUP160, H2AC16, CNOT3, SMC3, TARS1, PREB, CRCP, RANGAP1, TRNT1, SDAD1, DDX18, POLE, DBF4, GPX4, SPOUT1, INTS4, DDX10, CFAP20, HAUS5, SPCS2, MDN1, DUT, RAC1, DDX20,
MED30, TPX2, RPSA, PSMD1, YJU2, MED22, PAM16, TIMM13, RUVBL1, KNL1, COPS8, KIF23, CLNS1A, DDX54, DYNC1H1, COPZ1, PPAN, PSMD2, RPL27, THOC7, RPL4, PSMC1, RBMX2, MED31, CARS1,
DHX16, SF3B1, FBXO5, SLU7, GTF2E2, CDC20, ZBTB11, PSMA1, ATP6V1E1, POLD3, RPP21, PFDN6, RPL35A, ARF4, RIOK1, PCBP1, RRM2, HAUS7, SNAPC2, STK3, CLTC, BCAS2, TUBGCP5, PRELID1, NAA15,
RPL35, SSRP1, HAUS4, CIAO2B, NAPG, RPS6, UBE2L3, ICE1, HNRNPL, DCTN4, RPS25, FARSA, ZNF830, EEF1A1, PLRG1, TRAPPC11, FARSB, MAGOH, PPP1R14B, INTS12, NXF2, SEC61G, SNRNP27, LCE2A, CCNB1,
SAP18, HCFC1, THOC3, RFC3, SRP9, VDAC1, ZNF83, HEATR1, DCTN5, H2AC15, PSMC2, UFD1, EIF2B5, MIX23, DBR1, MEPCE, H2BC11, TOP1, SAP30BP, SMC2, ATP6V0D1, NOP58, LONP1, GNL3, CTCF,
KIF4A, PPP1R10, GRPEL1, POLR2I, SEM1, TIMM10, DCTN6, NUP88, SDE2, WARS1, EXOSC9, GOSR2, CCNC, SSU72, MFN2, ARIH1, YKT6, POLR3C, MCM4, LSM6, CPSF6, MASTL, CHCHD4, SNAPC3, PHAX,
CENPC, PRAMEF22, PRPF3, PPP1R7, TAF1A, NUP85, CHMP6, CSTF3, EIF3J, BUD23, DDX42, PLGLB2, RPL24, YEATS4, PFDN5, WDR25, ALYREF, AKR1B15, TRIAP1, GTF3C2, NDUFAB1, MRPL10, SPRTN, RINT1, POLR2H,
RCL1, RNGTT, COPE, SF3A1, NDOR1, MED20, PSMD13, RABGGTB, SBNO1, PSMD14, POLD2, NOB1, DDB1, TERF1, FAAP24, BAZ1B, ANAPC5, RNPS1, PSMC5, URI1, NFYC, ZNG1A, EIF3CL, COX17, SETD1A,
MCM10, EIF2S2, PRIMPOL, ACTR2, SMG5, USP17L5, PPP1R11, SGO1, MTREX, CCT5, FNTA, PTPN23, GBF1, RFC5, HAUS2, SRCAP, NUDT4, RPL13A, NKAP, TIMELESS, CDK11A, RBBP6, OPA1, NRBF2, MCM3,
SMNDC1, IPO11, NUP62, NUS1, DHX37, BCLAF1, SART1, TAF1B, TRAPPC1, XPO1, BUB3, CCND1, GARS1, NELFCD, PKM, CCNA2, HNRNPU, PSMA4, TRAPPC2, RRP15, THAP5, H2BC5, TUT1, KRTAP5-1, EIF2S1,
UBE2W, ISY1, NUP214, H3C14, PGAM1, FAM91A1, TRIM49D1, YAE1, MAD2L1BP, FGFR1, VARS1, PFDN2, TXN, PABPN1, ERVW-1, COPS4, S100G, XRCC3, UTP20, ANKLE2, TUBG1, DPH3, ITGB5, KRTAP5-6, DEFB129,
ATRIP, UPF2, KRTAP9-2, KDM2A, AKIRIN2, ORC4, DNM1L, ATP6V0C, PRAMEF5, IARS2, TOMM22, BCCIP, CDS2, NCAPH, HSBP1, H2BC21, AMY1B, UTP6, LSG1, ELOB, DNAJC9, RPL28, CTNNBL1, INTS3, PRKAG1,
TBCD, HMGN5, RRP12, RPA2, GNL3L, GTF2F2, NAA10, FDX2, PRC1, NFS1, UBA1, FAR2, SRSF7, KCTD10, PIK3CB, KRTAP5-11, SKA3, RAD21, BRIX1, GFER, RAE1, NDUFAF1, HNRNPF, NMD3, H2BC8,
GLRX3, OCIAD1, FERMT2, SSX4, TAF1, METAP1, DNM2, ZBTB35, CDC25B, WDR5, POLR3G, GTF2A2, RPS2, DSN1, NUP58, RTF1, PRPF38B, COG3, RPLP0, LCE5A, NELFB, PCDHA8, ARPC2, LCE1F, ORC1,
ATF2, EIF4E2, NOP14, KRR1, TAF10, NUP205, C4orf33, ZNF143, GTF2E1, ATP6V1B2, XRCC5, RNF20, KRTAP4-2, POLR1B, HBS1L, CHD4, EIF3C, HIGD1A, HSCB, ALG1, NCAPD3, CDCA8, VCX2, PPIA, PLA2G10,
ETF1, DCTN3, RNF4, NVL, EXTL3, FNBP4, TAS2R19, ZNF614, RIOK2, TTC27, TANGO6, ARPP19, GTF3C1, SKA1, MTMR2, HAUS6, OLA1, CMC1, DIMT1, BYSL, NUBP2, MRPS21, HSF2BP, MRPS10, ISG20L2,
UBB, ZNG1C, SFPQ, ZNF596, NUCLEOLIN, RBBP4, UTP4, MAPK1, PISD, ARPC4, DHX36, SMG1, TIPIN, MED4, LGALS9, INO80, NOP2, DUXA, LCMT1, EGR2, ARL3, DDX3X, KRTAP4-11, KDM5B, UBAP1,
SRP72, PRPF6, CCDC90B, NRF1, SNRNP70, TBCA, EXOSC3, SUDS3, DHFR2, CHERP, INTS1, RBM17, KANSL1, POMP, SAMM50, TLK2, AP1S2, MCRS1, USP8, POLR2M, DNTTIP2, ELAC2, SENP6, CLSPN, ADH5,
TPT1, TGS1, PABPC1, UQCC5, MED27, SGO2, SEC13, MZT1, POP4, CAPZB, SLC44A3, TAF6, MRPS31, ACTR3, FTSJ3, RTEL1, AP2M1, NOC4L, LARP1, MRTO4, ESS2, GLOD5, H2AC6, RARS1, EIF5,
CDC40, TSLIG1, PKN2, H2BC6, SRRT, DDX52, PNN, LTV1, WDR75, ZNF98, TFIP11, MPHOSPH10, TRIM37, ACAP2, CCNH, ATXN10, BDP1, SPMIP10, DYNC1LI1, CENPI, KANSL3, CHAF1B, WTAP, WDR82, ZNF335,
CRCT1, HAPLN2, SHOC2, UGT1A6, NOP16, NEFM, ALG11, DNAJC17, ALG2, CIAPIN1, UBA5, CDCA5, TRAPPC5, PNPT1, GET4, SUPT16H, CSNK2B, GTF3C3, HNRNPM, HMGB3, COXFA4, PRKAR1A, NDC80, YTHDC1, CPA6,
TBL3, UTP25, ENY2, VDAC2, USP37, RFK, PDE6H, MED17, UBE3A, DNAJA3, WAC, EMC3, INTS2, FAIM, DHFR, TCEAL7, ARL4A, NAT2, CMC2, PSMG3, MED21, CCDC59, EXOSC7, ZNF875, COG1,
GPAT2, KTI12, NPLOC4, DCTN2, NOL9, PA2G4, SPIC, CCDC12, HTATSF1, RSL24D1, RASA4, NDUFB3, THAP1, PTBP1, LCE2B, DYNLL1, ARHGAP11A, SYF2, SMARCA5, MCL1, CSTA, TOMM40, UGT1A9, PAF1, ZC3H8,
HARS1, RPF2, EIF3M, KRTAP21-1, TMEM168, TMPRSS11F, AK6, DDX24, DDOST, SRPRA, MST1, H2BC13, TIPARP, DDX41, WDR77, BMS1, ARGLU1, SKA2, KRTAP9-4, RFC4, CHIC2, SPAG5, FBLIM1, OMD, INTS8,
TTF1, HYDIN, MRPS18A, AFG3L2, COX20, MYC, WASL, SASS6, RPP25L, CALM2, PTMS, PLK4, GML, SPIN2A, FRG2B, LIMS3, EMC7, ABT1, EIF4A2, LPAR1, CKS2, PTTG1, CCDC144NL, IFITM3, CHMP5,
GINS3, TOMM20, SCGB1C1, NAA16, RAB28, POLA1, RDM1, FBL, GPKOW, NHERF4, GABPA, MT1B, FOXM1, CEP295, DEXI, RBM8A, MRPL1, DGCR8, CSNK1A1, PDRG1, ZNF124, FCF1, NDE1, ELP6, EIF6,
TRMT11, GPN3, HIBCH, ORC5, ADAP2
